BRD-K01512588
Homo sapiens, Harmonizome dataset LINCS L1000 CMAP Chemical Perturbation Consensus Signatures

Set type: small molecule perturbation
Association: gene-small molecule associations by differential expression of gene following small molecule perturbation
Measurement: gene expression by L1000 assay

Increased expression (213):
NF2, USP22, ZNF629, IMPDH2, MDC1, TMEM109, SMARCA4, NSD1, PSME3, MCM3, TTC19, ALMS1, YLPM1, PPM1G, TUBG1, RNF31, APEH, TP53BP1, ZNF334, RAB3B, LGALS13, MUC1, ZNF208, GTF3C5, NCAPD3,
CHD3, IQCE, CELF1, PRSS50, CKAP5, FKBP10, GAA, TACC2, TEX261, SSRP1, DDB2, PTPN9, MYO10, KCND1, SOX12, MCM3AP, GPR143, MAP3K4, ASIC1, CEP250, ENO1, RNPEP, SUPT16H, CTPS2, MDN1,
PTPRU, PPP1R26, EIF3B, CNDP2, MLANA, BCAN, EPHA2, RABGGTA, CD151, SCAMP3, SLC7A1, LARP1, AATF, ZNF337, RHBDF1, NECTIN2, SMAD2, HNRNPAB, PA2G4, AP2M1, MRPL28, SPOCK1, EPOR, TCOF1, KHDRBS1,
RUFY1, ABCF3, NECTIN1, SMG5, EXTL1, EFHC1, TSBP1, EPB41L2, AEN, MCM7, PRKX, ADAR, ANKMY1, HPS6, ATP10A, CHAF1A, KHNYN, RPA1, GEMIN4, ZMPSTE24, SLC9A8, DDX42, PRKDC, RAD54L2, NUDC,
ESPL1, IPO9, GP2, TRAPPC12, HARS1, PCSK7, BTG2, CLN6, CCNF, PSME4, XPO1, PRPF8, AP2B1, BTBD18, ARIH2, GPC1, ANKEF1, LALBA, CARM1, IL3, DROSHA, BABAM2, NOTCH2, AURKB, WDR6,
PANK2, TRPM2, GAPDHS, FARP1, USP12P1, XAB2, AGO1, WDR4, PELP1, CLUH, PITPNA, SMG7, WWP2, CCT3, PTBP1, SAP30L-AS1, SOX13, SRSF4, EGFR, ZHX3, KCNJ10, MRM2, FHOD3, NOP56, ADCY1,
SKIC2, CTDNEP1, LIFR, AKT1, DAG1, WNT3, ARHGAP1, MAT2A, ZNF358, PLOD3, PSMC5, BMS1, NCOR2, EOGT, CLK2, HNRNPU, TBCD, CTBP2, LARP4B, CAD, ARPC1B, SGSM2, PRKD1, DDX4, MOGS,
CCDC47, ACKR4, ETF1, HNRNPR, HK1, ZBED1, PRELP, RBM10, GABRB3, SMC1A, ZNF613, POMZP3, IGF1R, CROCC, LRPPRC, ADAM29, HTT, SMG6, FHIP2B, OR1A2, POLL, CHD8, MYO3A, SH3BP4, SRRM2,
CSNK2A1, GTSE1, SYNRG, NPBWR2, CLDN9, TMC7, EIF4ENIF1, UBOX5, TSSK1B, ARMH3, RANBP3, PARD3, CPSF4

Decreased expression (214):
RPS15A, RPL9, RPL7A, RPS23, ISCU, ATG12, SOD2, LY96, RPS18, ICAM1, PPIA, RNF13, ANKRD49, TM6SF1, EVI2A, LAIR1, RPL27, CLEC2B, COX7B, DNAJB9, DNAJC24, NDUFB3, RPS7, RPL39, RPL23A,
IFT20, CACYBP, TAC3, FAM32A, CCRL2, SNX3, TBC1D19, GPN3, NDUFAB1, LY6H, RHEBP1, CHMP5, COX4I1, NDUFB2, INTS12, RPP40, PDPN, COX5B, RPLP1, MRPS33, ADD3, ITM2A, CD34, MOSPD2, MTRF1,
OSER1, COQ10B, RPS24, TMEM50B, CERT1, RPS10, SLC25A40, TMEM38B, ITGB3BP, SUCLG1, PJA1, RPS27, ARL1, TSPAN15, COXFA4, MRPS22, RPL31, CCL20, UQCR11, STARD8, HPGDS, HP1BP3, CRELD1, LAMTOR3, HIKESHI,
AIF1, COX7A2, RABEPK, USP15, PDK1, NDUFB5, TRMT2B, FCGRT, GALNT12, CYP20A1, YAF2, POLR2C, MAPKAPK5-AS1, BCAS2, ERP44, GPBP1L1, UQCRH, RPL27A, FTL, ZNF770, ASNSD1, ANAPC13, MYL12A, SCG5, CYB5R4,
ABHD17B, ATRAID, GKN1, HBP1, GMFG, PNRC1, ATP5MJ, CHIC2, RPL26, CRBN, RPSA, YPEL5, SNAP29, SDHD, XPNPEP3, CCNC, SPRING1, RETN, PGGT1B, BET1, PHYHIP, NDUFB8, ABHD5, TSLIG2, NDUFA8,
RASGRP2, APLP1, SLC2A3, FYB1, C1orf54, MXI1, ZNF345, DPM1, ABHD3, CLN5, MPC1, AP3S1, EZH2, PITX2, COMMD8, CCDC15, RPL32, RPL30, INSIG2, ANO10, RLIG1, DLK1, TMEM59, CDK5, RPS21,
EGLN1, PPP1R2, ME1, HSPA13, MANBA, RPL23AP7, CD164, PSMD10, ATG7, CRTC1, LDAF1, C3AR1, ZNF614, RPS4X, CDKN1C, TIPRL, COMMD3, CD52, ATP5MG, DLG1, GSTM4, RPL37A, RIOK2, PDIA4, TNFAIP3,
SNRPD2, MARCHF7, NDUFS4, CNBP, RSL24D1, HILPDA, SELENOT, UBE2K, ABITRAM, TMEM33, MAGOH, KRT34, GIT2, CREG1, GHITM, HAT1, ADPRM, COX7C, RGS2, GABRD, TMEM168, ISCA1, ATP6V1G1, COX11, HOXA4,
MTERF1, LSM3, MCUB, UNC5B, CCL11, METTL5, CRADD, RPL41, MSR1, MED21, HMGCR, AKTIP, VNN2, RCHY1
